Gene set: metamizole sodium-3835
Species: Homo sapiens
Database: Harmonizome dataset CMAP Signatures of Differentially Expressed Genes for Small Molecules
Set type: small molecule perturbation
Association: gene-small molecule associations by differential expression of gene following small molecule perturbation
Measurement: gene expression by microarray

Increased expression (100):
- PSMB1 (proteasome 20S subunit beta 1)
- HIVEP3 (HIVEP zinc finger 3)
- KLF6 (KLF transcription factor 6)
- ATP5MC2 (ATP synthase membrane subunit c locus 2)
- ATP2B2 (ATPase plasma membrane Ca2+ transporting 2)
- FST (follistatin)
- DTNB (dystrobrevin beta)
- DHRS12 (dehydrogenase/reductase 12)
- ALX4 (ALX homeobox 4)
- RPA4 (replication protein A4)
- PLK3 (polo like kinase 3)
- DNAI7 (dynein axonemal intermediate chain 7)
- RPGR (retinitis pigmentosa GTPase regulator)
- PDE1C (phosphodiesterase 1C)
- TBX3 (T-box transcription factor 3)
- RIF1 (replication timing regulatory factor 1)
- CASQ2 (calsequestrin 2)
- SCN11A (sodium voltage-gated channel alpha subunit 11)
- MUC5B (mucin 5B, oligomeric mucus/gel-forming)
- ATN1 (atrophin 1)
- LILRB1 (leukocyte immunoglobulin like receptor B1)
- PIK3R5 (phosphoinositide-3-kinase regulatory subunit 5)
- MOB3B (MOB kinase activator 3B)
- EGFR (epidermal growth factor receptor)
- ARHGAP4 (Rho GTPase activating protein 4)
- NR4A3 (nuclear receptor subfamily 4 group A member 3)
- TICAM1 (TIR domain containing adaptor molecule 1)
- DLK2 (delta like non-canonical Notch ligand 2)
- CDH18 (cadherin 18)
- L3MBTL1 (L3MBTL histone methyl-lysine binding protein 1)
- DIXDC1 (DIX domain containing 1)
- PAIP2B (poly(A) binding protein interacting protein 2B)
- PLXNB3 (plexin B3)
- PDGFA (platelet derived growth factor subunit A)
- RASGRP2 (RAS guanyl releasing protein 2)
- CD1A (CD1a molecule)
- ATG10 (autophagy related 10)
- SOX10 (SRY-box transcription factor 10)
- CCR4 (C-C motif chemokine receptor 4)
- MIR9-1HG (MIR9-1 host gene)
- ADIPOQ (adiponectin, C1Q and collagen domain containing)
- LRP2 (LDL receptor related protein 2)
- CYP26B1 (cytochrome P450 family 26 subfamily B member 1)
- CD2 (CD2 molecule)
- PSD4 (pleckstrin and Sec7 domain containing 4)
- CDC42EP3 (CDC42 effector protein 3)
- KHDRBS1 (KH RNA binding domain containing, signal transduction associated 1)
- ALDH3A1 (aldehyde dehydrogenase 3 family member A1)
- CPNE7 (copine 7)
- NEDD4L (NEDD4 like E3 ubiquitin protein ligase)
- PEX16 (peroxisomal biogenesis factor 16)
- DENND5B (DENN domain containing 5B)
- TDRD12 (tudor domain containing 12)
- SFI1 (SFI1 centrin binding protein)
- PHLPP2 (PH domain and leucine rich repeat protein phosphatase 2)
- MNMIP1 (manchette microtubule inner protein 1)
- CRIP1 (cysteine rich protein 1)
- TCN1 (transcobalamin 1)
- SCN8A (sodium voltage-gated channel alpha subunit 8)
- ANXA2P1 (annexin A2 pseudogene 1)
- DNAJC28 (DnaJ heat shock protein family (Hsp40) member C28)
- ECM1 (extracellular matrix protein 1)
- GPRIN2 (G protein regulated inducer of neurite outgrowth 2)
- BRINP2 (BMP/retinoic acid inducible neural specific 2)
- SVEP1 (sushi, von Willebrand factor type A, EGF and pentraxin domain containing 1)
- FCER1G (Fc epsilon receptor Ig)
- ITPKA (inositol-trisphosphate 3-kinase A)
- LPAR1 (lysophosphatidic acid receptor 1)
- ERG (ETS transcription factor ERG)
- HLA-DMB (major histocompatibility complex, class II, DM beta)
- MTSS2 (MTSS I-BAR domain containing 2)
- SUGP1 (SURP and G-patch domain containing 1)
- C1QL1 (complement C1q like 1)
- MAP1A (microtubule associated protein 1A)
- AGAP2 (ArfGAP with GTPase domain, ankyrin repeat and PH domain 2)
- ASIC1 (acid sensing ion channel subunit 1)
- SP1 (Sp1 transcription factor)
- COL17A1 (collagen type XVII alpha 1 chain)
- TNFRSF25 (TNF receptor superfamily member 25)
- IFT27 (intraflagellar transport 27)
- CACNB2 (calcium voltage-gated channel auxiliary subunit beta 2)
- BANK1 (B cell scaffold protein with ankyrin repeats 1)
- COL1A1 (collagen type I alpha 1 chain)
- PHF20L1 (PHD finger protein 20 like 1)
- ICA1 (islet cell autoantigen 1)
- PARVA (parvin alpha)
- CRHR2 (corticotropin releasing hormone receptor 2)
- HMHB1 (histocompatibility minor HB-1)
- CD84 (CD84 molecule)
- ZKSCAN3 (zinc finger with KRAB and SCAN domains 3)
- SLCO1C1 (solute carrier organic anion transporter family member 1C1)
- EN2 (engrailed homeobox 2)
- CYLD (CYLD lysine 63 deubiquitinase)
- ELOVL5 (ELOVL fatty acid elongase 5)
- ATAD5 (ATPase family AAA domain containing 5)
- CACNA1I (calcium voltage-gated channel subunit alpha1 I)
- PHLDA1 (pleckstrin homology like domain family A member 1)
- ELAVL3 (ELAV like RNA binding protein 3)
- LINC03124 (long independently transcribed non-coding RNA 3124)
- SELL (selectin L)

Decreased expression (97):
- ZC3H12A (zinc finger CCCH-type containing 12A)
- KIFC1 (kinesin family member C1)
- SMARCD3 (SWI/SNF related BAF chromatin remodeling complex subunit D3)
- IPO8 (importin 8)
- ZNF136 (zinc finger protein 136)
- SH3TC1 (SH3 domain and tetratricopeptide repeats 1)
- HOXB2 (homeobox B2)
- USP19 (ubiquitin specific peptidase 19)
- NPPA (natriuretic peptide A)
- TONSL (tonsoku like, DNA repair protein)
- ZSCAN2 (zinc finger and SCAN domain containing 2)
- EMID1 (EMI domain containing 1)
- MGC12488
- KDM8 (lysine demethylase 8 (putative))
- HDAC11 (histone deacetylase 11)
- WDR62 (WD repeat domain 62)
- SKIC2 (SKI2 subunit of superkiller complex)
- FKBP10 (FKBP prolyl isomerase 10)
- SMPDL3B (sphingomyelin phosphodiesterase acid like 3B)
- TNS2 (tensin 2)
- B3GNT4 (UDP-GlcNAc:betaGal beta-1,3-N-acetylglucosaminyltransferase 4)
- TMEM120B (transmembrane protein 120B)
- KLHL28 (kelch like family member 28)
- ZNF484 (zinc finger protein 484)
- RIN1 (Ras and Rab interactor 1)
- SLPI (secretory leukocyte peptidase inhibitor)
- JMJD4 (jumonji domain containing 4)
- KANSL1L (KAT8 regulatory NSL complex subunit 1 like)
- ASIC3 (acid sensing ion channel subunit 3)
- CDK6 (cyclin dependent kinase 6)
- GPRASP1 (G protein-coupled receptor associated sorting protein 1)
- DNAH17 (dynein axonemal heavy chain 17)
- ERMAP (erythroblast membrane associated protein (Scianna blood group))
- KIAA0319L (KIAA0319 like)
- TRDMT1 (tRNA aspartic acid methyltransferase 1)
- PLEKHA2 (pleckstrin homology domain containing A2)
- R3HCC1L (R3H domain and coiled-coil containing 1 like)
- ZNF862 (zinc finger protein 862)
- ARR3 (arrestin 3)
- ATG16L1 (autophagy related 16 like 1)
- FFAR2 (free fatty acid receptor 2)
- TANC2 (tetratricopeptide repeat, ankyrin repeat and coiled-coil containing 2)
- RNF122 (ring finger protein 122)
- MC1R (melanocortin 1 receptor)
- ALOX12P2 (arachidonate 12-lipoxygenase pseudogene 2)
- EPHX2 (epoxide hydrolase 2)
- DGKE (diacylglycerol kinase epsilon)
- GPR27 (G protein-coupled receptor 27)
- HSD17B14 (hydroxysteroid 17-beta dehydrogenase 14)
- DEXI (Dexi homolog)
- HLA-J (major histocompatibility complex, class I, J (pseudogene))
- H1-5 (H1.5 linker histone, cluster member)
- SLC7A2 (solute carrier family 7 member 2)
- VIPR1 (vasoactive intestinal peptide receptor 1)
- OVOL1 (ovo like transcriptional repressor 1)
- H4C5 (H4 clustered histone 5)
- ABHD17B (abhydrolase domain containing 17B, depalmitoylase)
- TUBA3C (tubulin alpha 3c)
- YEATS2 (YEATS domain containing 2)
- NPM3 (nucleophosmin/nucleoplasmin 3)
- GPT (glutamic--pyruvic transaminase)
- ZMAT4 (zinc finger matrin-type 4)
- EXD3 (exonuclease 3'-5' domain containing 3)
- EPHB6 (EPH receptor B6)
- ADM (adrenomedullin)
- PCDHGB5 (protocadherin gamma subfamily B, 5)
- C10orf95 (chromosome 10 open reading frame 95)
- FAAH (fatty acid amide hydrolase)
- XYLT2 (xylosyltransferase 2)
- CHM (CHM Rab escort protein)
- ZNF480 (zinc finger protein 480)
- CBL (Cbl proto-oncogene)
- SLC39A1 (solute carrier family 39 member 1)
- ALG12 (ALG12 alpha-1,6-mannosyltransferase)
- TRIM21 (tripartite motif containing 21)
- ZNF250 (zinc finger protein 250)
- ARMC6 (armadillo repeat containing 6)
- KBTBD11 (kelch repeat and BTB domain containing 11)
- ACSF2 (acyl-CoA synthetase family member 2)
- MUC3A (mucin 3A, cell surface associated)
- GPR21 (G protein-coupled receptor 21)
- ATP6V0A4 (ATPase H+ transporting V0 subunit a4)
- SCRN3 (secernin 3)
- RASA2 (RAS p21 protein activator 2)
- SPON2 (spondin 2)
- IL1RAPL2 (interleukin 1 receptor accessory protein like 2)
- STARD3 (StAR related lipid transfer domain containing 3)
- GSTA4 (glutathione S-transferase alpha 4)
- DUSP13B (dual specificity phosphatase 13B)
- FBXL8 (F-box and leucine rich repeat protein 8)
- IFNA14 (interferon alpha 14)
- FILIP1L (filamin A interacting protein 1 like)
- C8ORF60
- ZNF41 (zinc finger protein 41)
- BCAS1 (brain enriched myelin associated protein 1)
- GTF2I (general transcription factor IIi)
- FLT4 (fms related receptor tyrosine kinase 4)
